Organism: Mus musculus
Source: Enrichr library Disease Perturbations from GEO
Set type: genes differentially expressed in disease samples or models against controls
Resource: http://www.ncbi.nlm.nih.gov/geo/

Up-regulated or higher (312):
Snapin Gsk3a Eid1 Marchf6 Aqp4 Napa Mt1 Akirin2 Arf1 Wdr6 Rad21 Ftl1-ps2 Rps27rt Ctss Adrm1 Crebbp Flot1 Aldh1a1 Hsp90aa1 Cox6a1 Rps26 Gm11353 Atad2b Polr2m Timp3
Pla2g7 Rnf10 Slc3a2 Gm15772 Kmt2e Tmsb4x Rsrp1 Jund Gfap Rpl36 Chd4 Mir686 Ank Ntsr2 Rpl23a Sppl3 Ewsr1 Rnaset2a Clptm1 Clu Rpl5 C1qc Ndfip1 Bpnt2 Rpl19
Rps23 Morf4l2 Dio2 Tmx2 Uchl1 Ubb C1qb Chchd10 GM19491 Ttr Mff Slc25a39 Prepl Stx12 Erdr1x Apoe Eif3c Gnb2 Slc7a5 Slc4a3 Cd99 Grk6 Uba2 Uba1 Wbp1 Rps28
Gabarapl1 Stmn4 Ctsd Itpk1 Higd2a Hsbp1 Acaa2 Cirbp Rogdi Atxn10 C1qa Rps24 Akr1a1 Prdx6 Sgk1 Rpl8 Map1lc3b Rab5c Meg3 Srsf5 Slc22a17 Get3 Hdac6 Nisch Comt
Cst3 Nipsnap2 Zwint Rtn1 Dstn Sdc4 Rnf11 Reln Actb Hba-a1 Rnf14 Brox Nicol1 Gstm5 Fmc1 Zic3 H1f2 Gnb1 Ly6c1 Anapc5 Ndufb5 Sft2d1 Mdk Slc35b2 Rps7
Pcyox1 Rps3a1 Rplp0 Spats2 Psmd1 Eef1a1 Sptbn1 Sdhc Slc35b1 Mllt11 Gnai2 Rpl41 Cdk5 Atp6v0c Paip2b Prdx1 Rack1 Lgals3bp Prkar1b Fscn1 Rps6 Gm10709 Rpl13 Pld3 Ctbp1
Bmi1 Rpl7a Laptm4a Itpkb Arl6ip1 Uqcrc2 Srebf1 Add1 Prpsap1 Atp5po Acyp2 Gnas Pax6 Rps11 Scx Lrrc8a Rcan3 Atraid Abcg1 Sod1 Retreg1 Kdelr1 Top1 Ly6e Ddx3y Celf4
Macf1 Ybx1 Ddx5 Rplp1 Crmp1 Skp1 Cox5b Rps3 Tyrobp Actg1 B2m Dusp8 Zmynd11 Ube2l3 Chuk Mcrip1 Grcc10 Pabpc1 Tkt Mt3 Pabpn1 Eif4a2 Ndufa2 Mfge8 Epc1
Mdh2 Rps2 Cox6c Rps10 Gaa Dazap2 Phyh Tuba1c Rnf141 Gpi1 Dusp2 Rpl3 Atp5c1-ps Rac1 Rpl37 Hsd17b4 Agt Gdap1 Ahcyl1 Ppp2r1a Psat1 Ndufb11 Rpl34 Rps18-ps6 Rufy3
Txnl4a Igf2 Sumo3 GM20341 Tuba1a Cd63 Rhob Atp6v0d1 Rps5 Pdhb Ly6h Rtn3 Htra1 Pcbp2 Psmc2 Anxa5 Tuba1b Rpl21 Tmsb10 Txn1 Gja1 Prdx6b Sez6 Maf1 Enpp2
Eps15 GM19558 Eno1b Prnp Kcnk2 Atp6v1g1 Prkacb Tpi1 Mycbp2 Ndn Arpc2 Cbx4 Ncdn Ndufb9 Eif2s3y Basp1 Txndc5 Rpl6 Tro Zfr Rabac1 Rpl10 Mt2 Igfbp2 Hmgn1
Tnrc6a Xpr1 Ap2a2 Sqstm1 Atp6v1b2 Rps15a Calb2 Gng3 Arl2bp Rpl7 Casp3 Marcks Ap2m1 Nsg2 Ifi27 Ddx39b Rpl28 Thra Fyn Itm2c Astn1 Apod Pgrmc1 Plekhb2 Rnf167
Gm6570 Map1lc3a Herc1 Ctnnd2 Ndufb7 Pgm2 Mapt Hprt1 Peg3 Ptgds

Down-regulated or lower (288):
Abca2, Aco2, Acot7, Acyp1, Alad, Aldoc, Ank1, Anxa6, Ap1ar, App, Arf5, Arhgef7, Arl3, Arpc4, Atl2, Atp1a1, Atp1b3, Atp2a2, Atp2a3, Atp2b2, Baiap2, Banp, BC094435, Bcar1, Bdnf,
Bsg, Btbd3, Btg1, Ca2, Ca4, Ca8, Cacna1g, Cacng2, Calb1, Calm2, Calm3, Camk2b, Capns1, Cbln1, Cbx6, Ccdc28b, Ccndbp1, Cdc42ep4, Cdk16, Cenpb, Cerk, Cfl1, Chgb, Chmp2a, Ckb,
Cltc, Cog6, Col18a1, Coro2b, Cox17, Cox7c, Cpe, Cplx2, Creg1, Crhr1, Cystm1, Dbi, Dbndd2, Dctn3, Dipk1b, Dipk2a, Dnaaf10, Dnajb2, Dnm1, Dock9, Dolpp1, Dusp1, Dvl1, Dynll1, Dynll2,
Dynlt1a, Edf1, Eef1a2, Egln2, Elob, Elovl5, En2, Eno2, Erg28, Erp29, Etv1, Fabp7, Fam107b, Fam117a, Fkbp2, Fkbp4, Fnta, Fos, Gabbr1, Gabra1, Gabra6, Gabrd, Gabrg2, Gad1, Gapdh,
Gm10221, Gm10845, Gm3724, Gpr12, Grid2, Grin2c, H3f3b, H6pd, Hbb-b1, Hcfc1r1, Hdac5, Hes3, Hint1, Hnrnpm, Homer3, Hopx, Hpcal1, Hr, Hsp90b1, Hspa5, Hspa8, Hsph1, Dap, Id2, Ier2,
Inpp5a, Inpp5j, Itch, Itfg1, Itih3, Itm2b, Itpr1, Kcnd2, Kcnma1, Kctd12, Kitl, Klc2, Laptm4b, Ldha, Lep, LOC674800, LOC67527, Fez1, Manf, Mapk12, Mapre2, Mef2d, Mfhas1, Micos10, Mprip,
Mrfap1, Mtch2, Mtss2, Mybpc3, Nab2, Ndrg4, Ndufb6, Ndufs2, Ndufv1, Nefh, Nefm, Neurod1, Ngef, Nme3, Nomo1, Nptn, Nptx1, Nr4a1, Nrep, Nsg1, Nudt3, Oaz1-ps, Ociad1, Olfm1, P4hb,
Pacsin1, Pagr1a, Pard6a, Park7, Patj, Paxbp1, Pcbp4, Pcdha2, Pcid2, Pcp2, Pcp4, Pcyt2, Penk, Pfkm, Pgam1, Pitpnm1, Pkm, Plekho1, Plk3, Plp1, Polr2l, Ppfia4, Ppp1cc, Ppp1r17, Ppp3ca,
Pptc7, Prdx5, Prkcg, Psd, Psmb6, Ptma, Ptms, Ptp4a1, Ptprr, Pttg1, Pura, Pvalb, Ran, Rap1gap, Rflnb, Rgs8, Cck, Rmdn3, Rnf112, Rnf19b, Rnf208, Rora, Rtn4, Rundc3a, Scg2,
Schip1, Scn1b, Scoc, Sct, Sec61a1, Selenof, Sema7a, Septin4, Septin5, Septin7, Serpini1, Ski, Slc1a6, Slc20a1, Slc32a1, Snap25, Sncb, Snrk, Spop, Sprr2g, Sptan1, Sptbn2, St8sia5, Stard10, Stk40,
Stmn1, Stmn2, Stmn3, Strn3, Stxbp1, Susd6, Svil, Thy1, Tiam1, Timm13, Tmem119, Tpt1, Trim37, Tspan9, Tspyl4, Tuba4a, Tubb3, Tubb4a, Tyro3, Ubac1, Ubc, Ubl3, Ubqln1, Uqcr11, Uqcrq,
Usp19, Usp3, Vsnl1, Washc2, Wdr5, Wsb2, Xbp1, Xist, Ywhah, Zdhhc14, Zic1, Zmat3, Zmiz2

Gene set: Huntington's disease DOID-12858 mouse GSE3248 sample 722
Study: GSE3248
